GSE62843,GSE64371 4 V 3 FURAN MOUSE
Mus musculus, Enrichr library RummaGEO DrugPerturbations 2025

Study: GSE62843, GSE64371
Set type: genes differentially expressed after treatment with a drug or compound
Resource: https://rummageo.com/

Up-regulated or higher (912):
Aars1, Aass, Abat, Abca1, Abca2, Abcb11, Abcb6, Abhd3, Acad11, Acadvl, Acbd5, Ace2, Acin1, Aco2, Acox2, Acsf2, Acsm1, Acsm3, Acsm5, Actn4, Actr1a, Actr2, Adam9, Adamts1, Adat3,
Adgrl2, Adh4, Adnp, Adora2a, Adrm1, Afdn, Aff4, Afm, Ahctf1, Ahcyl1, Ahsg, Aifm1, Akap11, Akap13, Akap9, Akr1d1, Alb, Aldh1b1, Aldh5a1, Aldh6a1, Aldh7a1, Aldh9a1, Alg10, Als2, Ambra1,
Amfr, Ammecr1l, Anapc1, Ankhd1, Ankib1, Ankrd11, Ankrd28, Ankrd42, Ankrd52, Anpep, Anxa6, Ap2a1, Ap2a2, Ap2b1, Ap3d1, Apc, Apeh, Apex1, Api5, Aplp2, Apoa4, Apob, Apof, App, Appbp2,
Aqr, Arcn1, Arfgap2, Arfgef1, Arhgap35, Arhgap5, Arhgef12, Arhgef39, Arhgef5, Arid1a, Arid1b, Ash1l, Asic3, Asns, Atf3, Atf6, Atg9a, Atp11c, Atp13a3, Atp2a2, Atp7b, Atp9a, Atrn, Atxn7, Aurkb,
Avil, Azin1, B3gnt2, Bag6, Baz2a, Bcar3, Bche, Bckdha, Bcr, Bdh1, Birc6, Bltp1, Bltp2, Bltp3a, Bmal1, Bop1, Bpnt2, Brca1, Brd4, Bsdc1, Btk, Bzw1, C1galt1, Ca5a, Cab39,
Cacul1, Cald1, Cand1, Caprin1, Card14, Carmil2, Carmil3, Ccdc122, Ccne1, Ccng1, Ccpg1, Ccser2, Cct3, Cct5, Cct7, Cct8, Cd40, Cdc20, Cdc42bpb, Cdc42bpg, Cdc50a, Cdh24, Cdhr2, Cdkn1a, Cds2,
Celf1, Celsr1, Cep170b, Cep350, Cep72, Cfb, Cfi, Cgnl1, Chaf1a, Chd1, Chd4, Chml, Chp1, Chuk, Cip2a, Clba1, Clcn2, Clic4, Clint1, Clip2, Clmn, Clpb, Clpx, Cltc, Cluh,
Cmtm6, Cmtr1, Cnot1, Coasy, Cobll1, Cog2, Copa, Copb1, Copb2, Copg1, Coro1b, Cpeb4, Cpn2, Cpne1, Cpped1, Cps1, Cpsf1, Cpt2, Crebl2, Crk, Crot, Cse1l, Csnk1a1, Ctnna1, Ctnnb1,
Cul1, Cul3, Cyb5b, Cyfip1, Cpn1, Dab1, Dag1, Dapk1, Dcaf11, Dcn, Ddb1, Ddx1, Ddx21, Ddx27, Ddx3x, Ddx46, Ddx5, Dennd5a, Deptor, Dgkz, Dhrs9, Dhtkd1, Dhx15, Dhx38, Dhx9,
Dicer1, Dido1, Dlst, Dmgdh, Dmxl1, Dnaja1, Dnaja3, Dnajc22, Dnajc3, Dop1b, Dpp3, Dpp8, Dpp9, Dr1, Drc1, Dspp, Dst, Dtx1, Dtx3l, Dusp6, Dync1h1, Eaf1, Ecm1, Ect2, Eda2r,
Edem1, Eif2d, Eif3a, Eif3b, Eif3d, Eif4g1, Eif4g2, Eif4h, Eif5, Elapor2, Ell2, Emc7, Enpep, Ep300, Epb41, Epg5, Epha1, Ephx1, Eprs1, Erap1, Erbin, Ern1, Espnl, Etfa, Etfdh,
Etnk1, Evi5, Evpl, Exoc7, F12, F13b, Fads1, Fads6, Fam167a, Fam168b, Fam20b, Fam91a1, Fancb, Far2, Fbh1, Fbxo44, Fbxo47, Fdps, Fev, Fgd1, Fgf2, Fgfr4, Fgl1, fh, Fhip2a,
Flii, Fmr1, Fndc3a, Focad, Foxred2, Ftcd, Ftsj3, Fzd4, G3bp2, Gaa, Gabpa, Gabrb3, Gak, Gal3st1, Ganab, Garem1, Garin5a, Gars1, Gas6, Gbe1, Gbf1, Gclm, Gcn1, Gdf9, Gfm1,
Gfpt1, Gfra1, Gigyf2, Gldc, Glg1, Glyctk, Glyr1, Gna13, Gnai3, Gnb1l, Gns, Golga4, Golim4, Got2, Gpam, Gphn, Gpld1, Gpr162, Gspt1, Gtf2i, Gtf3c1, Haspin, Hbs1l, Hdlbp, Hectd4,
Herc1, Herpud2, Hhipl2, Hif1a, Hipk1, Hipk2, Hmgcr, Hmgn5, Hnrnpa2b1, Hnrnpf, Hnrnph2, Hnrnpk, Hnrnpm, Hnrnpu, Hnrnpul2, Hook1, Hsd17b4, Hsd3b1, Hsdl2, Hsp90aa1, Hsp90ab1, Hspa13, Hspa1l, Hspa4, Hspa5,
Hspa9, Hspd1, Hyal1, Hyou1, Iars1, Iars2, Ide, Ido1, Igf2r, Igsf10, Ik, Immt, Inpp4b, Inppl1, Ints1, Ipo7, Iqgap2, Itfg1, Itgb5, Itih1, Itih3, Itprid2, Jade1, Jak1, Jazf1,
Kank1, Kbtbd8, Kcnab2, Kcnt2, Kdm2a, Kdm5c, Kif13b, Kif1c, Kif21a, Kif22, Kif26a, Klb, Klhdc10, Klhl2, Kmo, Kmt2e, Kpna3, Kpna4, Kpnb1, Krt8, L2hgdh, Lama2, Lamp2, Lap3, Larp4,
Lats1, Ldha, Dld, Letm1, Lhcgr, Lman1, Lman2, Lmbrd2, Lonp1, Lonp2, Lpgat1, Lpp, Lrba, Lrig1, Lrp5, Lrpprc, Lrrc15, Lrrc24, Lrrc59, Lsr, Lss, Ltn1, Lypla1, Lysmd3, Lyst,
Maged1, Man1a, Man2a1, Man2a2, Man2b1, Man2b2, Map2k1, Map3k15, Map7d1, Mapk1, Mapk14, Mapk1ip1l, Mapk6, Mapk9, Mapkap1, Marchf6, Marchf8, Mars1, Mast1, Matr3, Mavs, Metap1, Mex3d, Mgam, Mia2,
Mia3, Mib2, Mims1, Mknk2, Mlec, Mmp11, Mme, MMP23B, Mmut, Mocos, Mogat2, Mon2, Mroh1, Mroh6, Mst1r, Mthfd1, Mtmr1, Mtmr3, Mtss1, Mtus1, Mybbp1a, Mycbp2, Myh9, Myl6b, Myo1b,
Myo9b, Nadk, Nadk2, Nars1, Nbr1, Ncaph, Nckap1, Ncoa1, Ncoa2, Ncoa4, Ncor1, Ncor2, Ndst1, Ndufs1, Ndufs2, Nedd4, Nek2, Nek9, Nfkb1, Nipbl, Nisch, Nktr, Nnt, Nono, Notch1,
Notch2, Nr3c1, Nr5a2, Nsd1, Nt5e, Nucleolin, Nudt12, Numa1, Nup153, Nup50, Ogdh, Opa1, Oplah, Opn3, Osbp, Otc, Otub2, Otud6b, Oxr1, P3h4, Pabpc1, Pacsin2, Pafah1b1, Pak1ip1, Palld,
Palmd, Pank3, Pard3, Parp1, Parva, Pcca, Pccb, Pcdh7, Pcdhgc3, Pcnx3, Pcyox1, Pcyt1a, Pdcd6ip, Pde8a, Pdha1, Pdia4, Pdpk1, Pdxdc1, Pdzd8, Pex5, Pex6, Pfkl, Phf3, Pi4k2a, Pi4ka,
Pik3c2a, Pitpnb, Pitrm1, Pja1, Pkp4, Pla2g4a, Plag1, Plec, Plk1, Plppr1, Plppr3, Plxnb1, Plxnb2, Pmpca, Pnpla6, Pnpla8, Polg, Polr2a, Polr2b, Polrmt, POM121C, Ppfibp1, Ppip5k2, Ppp1cb, Ppp1r15b,
Ppp1r9b, Ppp2r5e, Ppp4r3a, Ppp4r3b, Ppp6r1, Ppp6r3, Prag1, Prc1, Prkaa2, Prkacb, Prkcsh, Prkd3, Prmt2, Prok1, Prox2, Proz, Prpf19, Prpf4b, Prpf8, Prrc2a, Prrc2c, Psmc2, Psmc3, Psmd1, Psmd2,
Psmd3, Psme4, Ptbp1, Ptpn11, Ptprf, Ptprk, Pttg1ip, Pum2, Tns1, Qsox1, Rad21, Rad23b, Rad54b, Raf1, Ralgapb, Raly, Ranbp2, Rapgef1, Rasal1, Rassf8, Rb1cc1, Rcor1, Rdx, Rec8, Recql4,
Reln, Reps2, Rgp1, Ripk3, Rnf10, Rnf123, Rnf128, Rnf13, Rnf19a, Rnf4, Rnf44, Rock1, Rps27a, Rrbp1, Rxra, Sarm1, Saxo6, Sbf2, Scaf11, Scaf8, Scarb1, Scfd1, Scrib, Scyl1, Sdha,
Sec16a, Sec16b, Sec23a, Sec23b, Sec24a, Sec24b, Sec24c, Sec24d, Sec31a, Secisbp2l, Sel1l, Selenop, Selenot, Senp6, Septin9, Serinc1, Serp1, Serpind1, Serping1, Setd2, Sfpq, Sgms2, SGO2, Sh3d19, Sh3gl2,
Sidt2, Sik3, Sipa1l1, Skic2, Slc10a5, Slc13a4, Slc16a2, Slc20a2, Slc22a23, Slc23a3, Slc25a16, Slc26a1, Slc33a1, Slc34a2, Slc35f5, Slc38a10, Slc38a2, Slc39a9, Slc4a2, Slc6a13, Slc6a6, Slc6a9, Slc71a2, Smad5, Smarca4,
Smarca5, Smarcc2, Smc2, Smg5, Smurf2, Snd1, Snrnp200, Snrnp70, Sntb1, Snx13, Snx27, Snx29, Son, Sorbs1, Xdh, Sos1, Sp3, Spag5, Spag9, Spata13, Spata6, Spen, Spg7, Spin4, Sppl2a,
Sptan1, Sptbn1, Sptbn2, Sqor, Srcap, Srebf2, Srms, Srp72, Srpra, Srrm2, Ssr3, Stag2, Stard4, Stat3, Stat6, Steap4, Stip1, Stt3a, Stt3b, Supt5, Supt6, Surf4, Susd6, Syap1, Sympk,
Syvn1, Tab2, Taf9b, Tax1bp1, Tbc1d9b, Tbcd, Tceal1, Tcf25, Tchh, Tcp1, Tdrd7, Tenm3, Tent4b, Tex2, Tgfbrap1, Tinagl1, Tjp1, Tln1, Tm9sf2, Tm9sf4, Tmem106b, Tmem200b, Tmem237, Tmem259, Tmprss6,
Tnfrsf18, Tnpo1, Tob1, Tomm70a, Top1, Topors, Tor1aip2, Tpr, Trappc11, Trappc8, Treh, Trim28, Trip11, Trip12, Trpc4ap, Trrap, Tsc2, Tsc22d2, Tspan12, Tspyl4, Ttc38, Ttpa, Ttyh2, Tuba1c, Tuba8,
Tubb4b, Tufm, Tut4, Tvp23a, Txndc5, Txnrd1, Uba1, Ube4a, Ube4b, Ubqln1, Ubr2, Ubr3, Ubr4, Ubr5, Ubxn4, Ugdh, Uggt1, Ugp2, Uhrf2, Ulk2, Upf1, Uqcrc1, Uqcrc2, Usf3, Uso1,
Usp10, Usp15, Usp19, Usp24, Usp25, Usp29, Usp38, Usp47, Usp7, Usp8, Usp9x, Utp20, Utrn, Vars1, Vash1, Vav2, Vcan, Vcp, Vcpip1, Vps13b, Vps13c, Vps13d, Vps35, Vps53, Wapl,
WASHC2C, Wasl, Wdr81, Wfikkn1, Wnk1, Wnt9a, Wwc1, Wwp1, Xiap, Ykt6, Yme1l1, Ythdf3, Zbtb12, Zbtb32, Zbtb33, Zbtb47, Zc3h18, Zc3h7b, Zfp106, Zfp428, Zfp592, Zfp618, Zfp784, Zfp91, Zfpm1,
Zfyve1, Zfyve26, Zgpat, Zgrf1, Zmiz1, Zmpste24, ZNF221, ZNF646, Znfx1, ZNG1A, Zswim8, Zyg11b

Down-regulated or lower (674):
Dcc, Abra, Actb, Adgrv1, Adi1, Adrb3, Amotl1, Anapc13, Ank2, Ap1s3, Ap2s1, Apba2, Apoc1, Apoc3, Apoc4, Aqp7, Arf5, Asphd1, Atf4, Atox1, Atp2b4, Atp5f1d, Atp5f1e, Atp5mc1, Atp5me,
Atp5mf, Atp5mg, Atp5mj, Atp5mk, Atp5pd, Atp5pf, Atp6v0c, Atp6v0e, Atp6v1g1, B2m, B3gnt8, B3gnt9, Bag1, Banf1, Bcl7c, Bfar, Bola3, Brk1, Bsg, C1qc, C8g, Ca12, Ca5b, Cabp7, Cachd1,
Cacna2d3, Cacng4, Calb1, Camk2n1, Capn12, Capns1, Carf, Castor2, Ccdc107, Ccdc12, Ccdc138, Ccdc152, Ccdc184, Ccdc63, Cd274, Cd300lg, Cd38, Cd47, Cd81, Cdc42ep2, Cdk15, Cdk20, Cdk2ap2, Cdk4, Cdo1,
Cebpb, Celf2, Cenpc1, Cep85, Cfap65, Cfl1, Chchd1, Chchd10, Chchd2, Chpt1, Cideb, Cisd1, Clcn7, Clec4g, Clta, Cmc2, Cmtm8, Cnbp, Cnga1, Cnpy2, Cntd1, Coa3, Col25a1, Commd1, Commd6,
Comt, Cops9, Cox14, Cox16, Cox17, Cox19, Cox20, Cox5a, Cox5b, Cox6a1, Cox6b1, Cox6c, Cox7a2, Cox7a2l, Cox7b, Cox7c, Cox8a, Coxfa4, Creb5, Crip2, Crybg2, Csrnp2, Cstpp1, Ctcfl, Cyb5a,
Cyp2u1, Cyp46a1, Dad1, Dbi, Dbt, Dcbld1, Dcbld2, Ddt, Degs1, Dennd1b, Derpc, Dio2, Dipk1c, Dkk2, Dlec1, Dlgap1, Dlx6, Dnah14, Dnajc19, Dnajc30, Dnase1l3, Dock10, Dok5, Dppa2, Dpy30,
Dpysl2, Dusp23, Dynll1, Dynlrb1, Ebf1, Ebp, Ebpl, Echdc2, Eef1b2, Eef1d, Eif2a, Eif4e3, Eif4ebp1, Eif5a, Elob, Emc6, Emg1, Enho, Eomes, Epha5, Fam124a, Fam162a, Fam177a, Fan1, Fau,
Fcer1g, Fcgrt, Fdx2, Ferry3, Ffar1, Fgf15, Fgf6, Fgf9, Fhl3, Fis1, Fkbp1a, Flt1, Fndc5, Foxp2, Frrs1, Frrs1l, Fry, Fth1, FTL, Fuom, Fxyd1, Gabarap, Gabra2, Gadd45gip1, Gal3st3,
Galnt17, Galntl6, Garnl3, Gatd1, Gchfr, Gcsh, Ghdc, Gins2, Gldn, Glrx2, Glrx5, Gm21992, Gnaz, Gng5, Gnpda1, Gpx1, Grik2, Grm1, Grtp1, Gstt1, Gtf2h5, Gxylt2, H2az2, Habp2, Hamp,
Hcfc1r1, Higd1a, Higd2a, Hint1, Hint3, Hmgb1, Hmgn1, Hnrnpr, Hoxa7, Hsbp1, Hsd17b6, Hypk, Iah1, Ier3ip1, Imp3, Igfbp4, Igfbp7, Il17f, Il23a, Inpp1, Insrr, Isca2, Iscu, Itga4, Itgb6,
Bri3, Jtb, Kcna2, Kcnh7, Kctd14, Kdelr1, Kl, Klf10, Klf2, Klhl31, Klhl33, Klkb1, Lamtor1, Lamtor4, Laptm4a, Larp4b, Lbh, Leap2, Leng9, Lhx5, Lmx1b, Lratd1, Lrg1, Lrrc17, Lrrc61,
Lrrc7, Lrrc71, Lsm2, Lsm6, Lsm7, LTO1, Ly6e, Lyl1, Maf, Magt1, Manf, Map1lc3a, Marcks, Mc1r, Mcee, Med28, Megf11, Mettl23, Mettl26, Mgst3, Micos10, Micos13, Mien1, Mif, Miga1,
Mlf2, Mmp16, Mob4, Mon1b, Mospd3, Mpc1, Mpc2, Mrpl12, Mrpl15, Mrpl18, Mrpl20, Mrpl33, Mrpl42, Mrpl48, Mrpl51, Mrpl52, Mrpl57, Mrps12, Mrps24, Mrps33, Msl1, Msrb1, Mtch2, Mterf4, Mtnr1b,
Mydgf, Myl12b, Mylk4, Myoz3, Naa80, Naca, Ncam1, Ncan, Ncbp2as2, Ndufa1, Ndufa13, Ndufa2, Ndufa3, Ndufa6, Ndufa7, Ndufab1, Ndufaf8, Ndufb1, Ndufb11, Ndufb2, Ndufb4, Ndufb5, Ndufb7, Ndufb8, Ndufb9,
Ndufc1, Ndufs4, Ndufs6, Ndufv3, Nedd8, Neurod2, Nfia, Nin, Nop10, Nop9, Nova1, Npc2, Npffr1, Npm1, Ntm, Oaf, Oaz1, Opcml, Or10g6, OR12D3, Or4k5, Or6a2, Orm1, Oscp1, Ost4,
Ostn, Ovca2, Oxt, P2rx4, P4ha2, Pak2, Pate1, Pax6, Pcbd1, Pde6a, Pde6g, Pecam1, Pet100, Pex39, Pfdn1, Pfdn2, Pfdn5, Pfn1, Pggt1b, Phactr1, Phex, Phf21a, Phkg1, Pirt, Pkib,
Plbd2, Plekho2, Plp1, Plppr4, Pnp, Polr2l, Polr3h, Pomp, Pou2f2, Pou3f3, Ppdpf, Ppia, Ppp1r16b, Ppp1r7, Ppp2r3a, Ppp3ca, Prdm9, Prdx1, Prdx2, Prdx5, Prkrip1, Prr13, Prr15, Prune2, Psen2,
Psenen, Psmd9, Ptms, Ptpn18, Ptprcap, Pxmp2, Pycr1, Pygo1, R3hdm4, Rab11b, Rab5if, Rabgap1, Rad51b, Rad9a, Rbx1, Rfx3, Rgs17, Rgs7bp, Rida, Rnaseh2c, Rnasek, Rnf167, Sag, Romo1, Rorb,
Rp9, Rpgrip1, Rpl10a, Rpl11, Rpl12, Rpl13, Rpl13a, Rpl14, Rpl15, Rpl17, Rpl18a, Rpl19, Rpl21, Rpl22, Rpl23, Rpl23a, Rpl24, Rpl26, Rpl27, Rpl27a, Rpl28, Rpl29, Rpl3, Rpl30, Rpl31,
Rpl32, Rpl34, Rpl35a, Rpl36, Rpl36a, Rpl36al, Rpl37a, Rpl38, Rpl39, Rpl41, Rpl5, Rpl6, Rpl7, Rpl8, Rpl9, Rplp1, Rplp2, Rps10, Rps11, Rps13, Rps14, Rps15, Rps15a, Rps16, Rps17, Rps18,
Rps19, Rps20, Rps21, Rps23, Rps24, Rps25, Rps26, Rps27a, Rps27l, Rps28, Rps29, Rps3, Rps3a1, Rps4x, Rps7, Rps8, Rps9, Rpsa, Rtraf, Runx1t1, S100a1, S100a10, Samd12, Samtor, Sap18,
Scn8a, Sco2, Sec61b, Sec61g, Selenok, Selenow, Sem1, Sema6a, SERF1B, Serf2, Sfta2, Sfxn3, Sfxn4, Shank1, Shh, Sirt3, Six1, Skp1, Sla2, Slc22a3, Slc25a20, Slc25a39, Slc2a3, SLC35E2B, Slc35f1,
Slc39a2, Slc51a, Slc6a1, Slc6a20b, Slc7a13, Slirp, Slitrk2, SLX1A, Smarcb1, Smco4, Smdt1, Smim14, Smim26, Smlr1, Smpd4, Snapc5, Snrpe, Snrpf, Snu13, Snx22, Snx3, Sod1, Sod3, Sox9, Spats1,
Spint2, Spry2, Sra1, Ssbp3, St8sia4, Stard5, Stc1, Stmp1, Stox2, Stx11, Swi5, Syn3, Syt11, Taf10, Tbata, Tbc1d32, Tbca, Tbx18, Tfb1m, Thg1l, Timm10b, Timm13, Tle5, Tma7, Tmem117,
Tmem134, Tmem175, Tmem176b, Tmem223, Tmem254, Tmem256, Tmem258, Tmem38b, Tmem50a, Tmem86b, Tmem87a, Tmod1, Tmsb10, Tmsb4x, Tmt1b, Tnfsf12, Tnrc6a, Tomm22, Tomm6, Tomm7, Trank1, Trappc1, Trerf1, Trim2, Trim67,
Trir, Trmt10a, Trmt112, Trpt1, Ttr, Tug1, Tulp1, Tut7, Txn1, Txn2, Txndc17, Tzmp1, Ubash3a, Ube2r2, Ubl5, Ubn2, Ubtfl1, Ucp2, Ufc1, Ulk4, Uqcr10, Uqcr11, Uqcrb, Uqcrh, Uqcrq,
Usp4, Usp50, Vamp8, Vegfb, Vkorc1, Vps50, Vwa5b2, Vwa7, Wdr38, Wdr83os, Wnt4, Wtap, Xpo4, Ypel3, Zar1, Zbtb37, Zbtb45, Zbtb8os, Zdhhc20, Zfp827, ZNF3, ZNF582, Zranb1
